Organism: Homo sapiens
Source: Enrichr library LINCS L1000 Chem Pert
Set type: genes differentially expressed after treatment with a drug or compound
Resource: https://clue.io/

Up-regulated or higher (54):
AADAC, ABCC3, AREG, BCL11B, BEX3, C5, CCL5, CCR7, CHI3L1, CRYBG1, CXCL10, DYNLT3, ENPP4, ETV1, FLRT2, FOLR1, GATA3, GRWD1, HERC6, HEY1, ID1, IGKC, IGKV4-1, ITGB4, KCNJ2,
LGALS4, LPIN1, LXN, MAP3K5, MAP7, MSMO1, NELL2, NR2F1, PCDH9, PCK1, PDZD2, PDZK1, PERP, PTPRC, RBKS, RBP4, RGS1, RGS2, SLC2A3, SOX9, SPRY4, STEAP1, TGFB1, TM9SF3, TOX3,
TPD52, TSPAN8, TXNIP, VNN1

Down-regulated or lower (18):
- ADA (adenosine deaminase)
- AKAP12 (A-kinase anchoring protein 12)
- CALD1 (caldesmon 1)
- CDKN2A (cyclin dependent kinase inhibitor 2A)
- CST6 (cystatin E/M)
- CTNNAL1 (catenin alpha like 1)
- GALNT1 (polypeptide N-acetylgalactosaminyltransferase 1)
- HBB (hemoglobin subunit beta)
- IGF1R (insulin like growth factor 1 receptor)
- IGFBP3 (insulin like growth factor binding protein 3)
- MAPKAPK3 (MAPK activated protein kinase 3)
- ME2 (malic enzyme 2)
- RPS5 (ribosomal protein S5)
- SERPINE1 (serpin family E member 1)
- TAGLN (transgelin)
- TCL1A (TCL1 family AKT coactivator A)
- TMEM47 (transmembrane protein 47)
- YTHDF1 (YTH N6-methyladenosine RNA binding protein F1)

Gene list: LJP009 PC3 24H-BI-2536-3.33
